# CPC007 MCF7 24H-BRD-K84203638-10.0

Organism: Homo sapiens
Source: Enrichr library LINCS L1000 Chem Pert
Set type: genes differentially expressed after treatment with a drug or compound
Resource: https://clue.io/

Up-regulated or higher (21):
ADH5, APOE, CAPG, CDC42, CUL9, DTX2, EDA2R, ENDOU, IDH3B, IMPG1, ITIH4, MAU2, NPEPL1, PKLR, PROS1, REEP4, SOX11, WNT7A, WSB2, ZNF148, ZSCAN32

Down-regulated or lower (25):
AKAP13 ALMS1 ALPK1 ANKRD36BP2 ARHGAP35 ARHGEF3 ASMT ASPN ATP2A3 ATP6V1D BRD3 CDC14B CDC6 DENND3 DUSP3 FAM13A FLAD1 FN1 HAO1 HPRT1 MTCL1 STAT5B TIMELESS TM9SF3 TRIB1
